Organism: Homo sapiens
Source: Harmonizome dataset LINCS L1000 CMAP CRISPR Knockout Consensus Signatures
Set type: gene perturbation
Association: gene-gene associations by differential expression of gene A following perturbation of gene B
Measurement: gene expression by L1000 assay

Increased expression (250):
F13A1, MYO5C, DPYD, ARID4A, IGFBP2, POLE2, RNASE1, FABP4, WFDC2, PLAT, AP1S2, INSIG1, MGP, MMD, MECOM, MS4A4A, ARPP19, CCL13, ALDH1A1, FZD6, CD163, RPA3, ELK3, CFH, FKBP1B,
NIPSNAP2, CRIP2, PCLAF, RAMP1, NELL1, RPS4Y1, SELENOP, CCNA2, ALDH1A3, EFEMP1, DCK, BAD, PLN, CFI, SAP30, SEC23A, F2R, MDK, HS3ST1, LAMP5, PEX2, CD200, GET1, NUSAP1, STEAP1,
CDH3, SELENOT, SPRY1, CD302, SLIT2, TSPAN6, DCPH1, KIF14, SPTSSA, PPA2, NDUFB6, HOXC6, ZFP36L1, GCA, ANXA5, ITGA6, RBM3, SPP1, FBXO5, ENPP2, ALDH1A2, POLG2, HP, GCHFR, BCHE,
LMO2, PLEKHF2, ENO2, ATF1, RMI1, CNN3, PLCB1, FAM3C, MDFIC, SMYD2, DPYSL2, MARCO, PLTP, C4BPA, PIR, PRKAR2B, ANPEP, NID1, ATXN1, PTGIS, NRGN, MAD2L1, LYPLA1, CDC42, TMEM70,
SRSF1, ADH1B, ASPN, IQGAP2, COMMD8, S100A2, CAPZA2, CLEC2B, COL18A1, NSL1, DLGAP5, MNAT1, FCGR2A, VSIG4, MRPS28, NDN, TBC1D9, CRLF1, RHOA, ECT2, SUB1, MS4A6A, TFPI, LYVE1, CD93,
NNT, PDP1, RSL24D1, PRDX3, CEP170, TGM2, CCL18, TMEM230, TMEM14B, BARD1, COMMD10, RCN2, GATM, NPM3, FADS1, GRB14, GULP1, CHSY1, IARS2, SRP9, GEMIN2, MAOA, FKBP5, RDH11, RBBP8,
SDHAF3, CTSH, CALD1, HSD11B1, TMT1A, SELENOF, CRYZ, RAB38, METRN, TFDP1, LAMP2, CYP4B1, PJA2, TPGS2, SLC2A4RG, ARL6IP5, RMDN1, ZBTB18, RBBP4, CPOX, RDX, LSM5, SPC25, CDK2AP1, EMP1,
MERTK, SMARCA1, SDC2, GASK1B, ACSL4, AK4, TGFBR2, ANP32A, GNG10, LYZ, FOXG1, RIOX2, PDE2A, RCBTB1, SAC3D1, MARCHF7, DUT, CD209, CDCA4, IL13RA2, MED28, CLEC11A, OIP5, HOXA5, SQLE,
TMX1, DOCK4, FAM216A, CD99, SRGN, ATAD2, SLC38A6, PDCD10, TMEM204, EXOC5, MTERF3, RAD51AP1, LGALS13, GTF2I, B3GNT1, RNF38, ERG, TMOD3, HOXB2, TAF9B, MYH11, RPS6KA2, IDE, TMPO, MSMO1,
APIP, THYN1, PSMD10, UBE2E3, GRHPR, SIX1, LEPR, FCGRT, CPVL, PLSCR4, TYMS, RBX1, TMSB15A, FASN, COL6A2, EMILIN1, IGFBP1, PNMA1, GAMT, SERPINA3, PDGFC, ARMC1, E2F8, IFT81, GUCY1A1

Decreased expression (250):
MAP7, ASS1, DSP, TIMM22, TENT5A, CRYAB, KCNJ16, SLC7A5, RND3, SCGB2A2, SIK1, RBM34, IRS2, PDZK1IP1, BMP2, LGALS3BP, IKBKE, IFIT1, H2BC5, SERPINB2, RELB, TUFT1, TRIM29, IL32, TARP,
TFF1, P3H2, HSPB8, HMGCS2, ATF3, NDRG1, TNFRSF10B, XIC, JMJD6, SCGB1D2, PRUNE2, IFI27, CCL5, ID4, CADM1, VEGFA, CHGB, OFD1, RSAD2, IFIT3, AQP3, NR4A2, C3, MMP3, KRT20,
CXCL10, CXCL13, IFI6, CTSD, CACNA1A, CRABP1, LYPD3, PCSK1, EPS8L2, CLIC3, RGS16, ARHGEF12, DDX21, PIP4K2C, MX1, KLF4, PARP8, BASP1, CDH17, CGA, PAPSS2, ECM1, COG7, BTF3P11, ISG15,
GOLGA8H, FOSB, PARP12, CXCL14, PERP, ZC3H12A, OPTN, SLC2A1, NOTCH2NLA, CFB, SLC38A1, PGAM1, ZNF160, NEBL, S100P, CPE, MBD1, TM9SF3, CDH1, TES, STAT1, MAP1LC3B, KRT14, OAS1, XYLT1,
HERC6, ZNF721, VAMP1, STK26, RET, GAL, PKP1, STK10, SEMA5A, ATP8B1, MXRA7, CEBPA, NRCAM, CEMIP, AOC1, NPIPB3, PLCB4, PARM1, PPIF, NOX1, PHIP, ZFP36L2, ZIC1, HBD, FOSL2,
SUPV3L1, GRN, TFPI2, DNAJC2, INSM1, RTN2, CHAC1, IRF1, GPNMB, PGAP3, ABAT, SGK1, RCAN1, PTGER4, DLX2, PADI2, NTRK2, ADAMTS5, RIGI, CDKN1A, GABARAPL1, AUTS2, ABLIM1, SCGB2A1, ITGAV,
INAVA, OASL, DKFZP586I1420, PHLDA2, CXCL12, COL9A2, NR4A3, IFIT2, ZNF331, PTK2, IRF7, HTRA1, NR3C1, GPX2, TARBP1, IL7R, SLCO3A1, DHRS2, DNAJC12, PI3, TAP1, GLA, KDM5A, CCL20, PLEKHM1,
PFKP, USP47, OGA, MAMLD1, BSDC1, ALDH5A1, RAB8A, SH3GL2, NEU1, GALNT1, CEACAM7, RNF128, GSDMB, CLASRP, MID1, SLC18A1, AREG, BBOX1, JUP, STK38, AVPI1, EIF5A, PIEZO1, PLAUR, TIMP4,
PIK3CD, ELF4, MT1X, TCF7, STX4, MICAL1, CD3D, KDM6B, USP18, MTCL1, TAP2, DAB2, CAPG, TPP1, ERCC5, VGLL4, BMP7, BTN3A1, DNAJB1, BEX3, IFI44L, VNN1, MMP7, SIRT3, ARHGAP17,
ARHGEF7, MIR22HG, AZGP1, PIP, CXCL11, FBXW12, PDGFD, IGF2BP2, PABPC4, DNAJB2, NOTCH1, TNFRSF21, TRIB1, SRD5A1, FABP7, ABCG2, EIF5B, LCK, PIM1, SCUBE2, PTN, NKX2-2, PIK3IP1, SLC39A14, BHLHE41

Set: RSPO3
R-spondin 3. This gene belongs to the R-spondin family. The encoded protein plays a role in the regulation of Wnt (wingless-type MMTV integration site family)/beta-catenin and Wnt/planar cell polarity (PCP) signaling pathways, which are involved in development, cell growth and disease pathogenesis. Genome-wide association studies suggest a correlation of this gene with bone mineral density and risk of fracture. This gene may be involved in tumor development. [provided by RefSeq, Jul 2013] (NCBI Entrez Gene Database, 84870)
Link: https://ncbi.nlm.nih.gov/gene/84870
